Organism: Homo sapiens
Source: Enrichr library LINCS L1000 Chem Pert
Set type: genes differentially expressed after treatment with a drug or compound
Resource: https://clue.io/

Up-regulated or higher (57):
ABCC3, ADGRL2, AGL, AGTR1, ALCAM, ANK3, ARL3, BBLN, CA11, CD74, CDH2, COL1A2, COL3A1, CYFIP2, DCAF6, DCN, DNAJC12, EEF1A2, FKBP1B, GALNT12, GPM6A, GRIA2, HIP1, HLA-DPB1, HLA-DRA,
HPGD, IGFBP2, ITM2A, KIF5C, LPL, MAP1A, ME1, METRN, MXRA5, OLFML3, PAPSS2, PCOLCE, PDGFRA, PEG3, PLAT, POSTN, RAB31, RAMP1, RBP1, SCNN1A, SEL1L3, SERPINF1, SNX10, SPON2, TFPI2,
TGM2, THY1, TIMP3, TMEM47, TSPAN13, TSPAN7, TUSC3

Down-regulated or lower (120):
- NOTCH2NLA (notch 2 N-terminal like A)
- ZNF274 (zinc finger protein 274)
- ETS2 (ETS proto-oncogene 2, transcription factor)
- AZGP1 (alpha-2-glycoprotein 1, zinc-binding)
- CCNF (cyclin F)
- ARL4C (ARF like GTPase 4C)
- MAFF (MAF bZIP transcription factor F)
- CLP1 (cleavage factor polyribonucleotide kinase subunit 1)
- DUSP6 (dual specificity phosphatase 6)
- CXCL14 (C-X-C motif chemokine ligand 14)
- MYC (MYC proto-oncogene, bHLH transcription factor)
- JUN (Jun proto-oncogene, AP-1 transcription factor subunit)
- SMG8 (SMG8 nonsense mediated mRNA decay factor)
- TFAP2C (transcription factor AP-2 gamma)
- RLF (RLF zinc finger)
- PTX3 (pentraxin 3)
- LPIN1 (lipin 1)
- DDX28 (DEAD-box helicase 28)
- ADRB2 (adrenoceptor beta 2)
- KLF10 (KLF transcription factor 10)
- LRIG1 (leucine rich repeats and immunoglobulin like domains 1)
- CHPT1 (choline phosphotransferase 1)
- CEBPB (CCAAT enhancer binding protein beta)
- FASTKD5 (FASTK mitochondrial RNA regulator 5)
- IER2 (immediate early response 2)
- KLF2 (KLF transcription factor 2)
- ADO (2-aminoethanethiol dioxygenase)
- AHNAK (AHNAK nucleoprotein)
- CDKN1B (cyclin dependent kinase inhibitor 1B)
- CDK5R1 (cyclin dependent kinase 5 regulatory subunit 1)
- FN1 (fibronectin 1)
- CCNE2 (cyclin E2)
- CNOT4 (CCR4-NOT transcription complex subunit 4)
- SRSF7 (serine and arginine rich splicing factor 7)
- KLHL21 (kelch like family member 21)
- LTF (lactotransferrin)
- DSG1 (desmoglein 1)
- PELO (pelota mRNA surveillance and ribosome rescue factor)
- COA1 (cytochrome c oxidase assembly factor 1)
- CD99 (CD99 molecule (Xg blood group))
- CHIC2 (cysteine rich hydrophobic domain 2)
- FZD7 (frizzled class receptor 7)
- F2RL1 (F2R like trypsin receptor 1)
- IER5 (immediate early response 5)
- NUP62 (nucleoporin 62)
- CXCR4 (C-X-C motif chemokine receptor 4)
- STX3 (syntaxin 3)
- IER3 (immediate early response 3)
- BTG1 (BTG anti-proliferation factor 1)
- SLC30A1 (solute carrier family 30 member 1)
- SLC5A3 (solute carrier family 5 member 3)
- EIF4A1 (eukaryotic translation initiation factor 4A1)
- TMEM70 (transmembrane protein 70)
- KDM3A (lysine demethylase 3A)
- DLX2 (distal-less homeobox 2)
- MTF2 (metal response element binding transcription factor 2)
- TNFAIP3 (TNF alpha induced protein 3)
- PHLDA2 (pleckstrin homology like domain family A member 2)
- EMP3 (epithelial membrane protein 3 (MAM blood group))
- GNAS (GNAS complex locus)
- ZFP36L2 (ZFP36 like 2 zinc finger CCCH-type)
- SCML1 (Scm polycomb group protein like 1)
- COIL (coilin)
- GADD45A (growth arrest and DNA damage inducible alpha)
- TYRP1 (tyrosinase related protein 1)
- BMP4 (bone morphogenetic protein 4)
- NXT1 (nuclear transport factor 2 like export factor 1)
- RPP38 (ribonuclease P/MRP subunit p38)
- BAG5 (BAG cochaperone 5)
- HMGCS1 (3-hydroxy-3-methylglutaryl-CoA synthase 1)
- CDC25A (cell division cycle 25A)
- GLIPR1 (GLI pathogenesis related 1)
- SOX9 (SRY-box transcription factor 9)
- POLR1C (RNA polymerase I and III subunit C)
- ZNF750 (zinc finger protein 750)
- GSPT2 (G1 to S phase transition 2)
- DUSP5 (dual specificity phosphatase 5)
- CDCA4 (cell division cycle associated 4)
- CITED2 (Cbp/p300 interacting transactivator with ED-rich tail 2)
- JUNB (JunB proto-oncogene, AP-1 transcription factor subunit)
- KRT6B (keratin 6B)
- ATF3 (activating transcription factor 3)
- RBM15 (RNA binding motif protein 15)
- MCL1 (MCL1 apoptosis regulator, BCL2 family member)
- DUSP4 (dual specificity phosphatase 4)
- PLK2 (polo like kinase 2)
- PFKFB3 (6-phosphofructo-2-kinase/fructose-2,6-biphosphatase 3)
- FOXC1 (forkhead box C1)
- DNAJA3 (DnaJ heat shock protein family (Hsp40) member A3)
- IRS2 (insulin receptor substrate 2)
- ADM (adrenomedullin)
- FBXL12 (F-box and leucine rich repeat protein 12)
- TUFT1 (tuftelin 1)
- WEE1 (WEE1 G2 checkpoint kinase)
- CDKN2AIP (CDKN2A interacting protein)
- PHLDA1 (pleckstrin homology like domain family A member 1)
- EFNA1 (ephrin A1)
- DNAJB1 (DnaJ heat shock protein family (Hsp40) member B1)
- GADD45B (growth arrest and DNA damage inducible beta)
- TSC22D2 (TSC22 domain family member 2)
- SGK1 (serum/glucocorticoid regulated kinase 1)
- NRIP1 (nuclear receptor interacting protein 1)
- NFKBIA (NFKB inhibitor alpha)
- FOSL1 (FOS like 1, AP-1 transcription factor subunit)
- DDIT4 (DNA damage inducible transcript 4)
- SERTAD2 (SERTA domain containing 2)
- TRIM36 (tripartite motif containing 36)
- HES1 (hes family bHLH transcription factor 1)
- EIF5 (eukaryotic translation initiation factor 5)
- SAP30 (Sin3A associated protein 30)
- SPRY2 (sprouty RTK signaling antagonist 2)
- NET1 (neuroepithelial cell transforming 1)
- ATP1B1 (ATPase Na+/K+ transporting subunit beta 1)
- MAFB (MAF bZIP transcription factor B)
- MED17 (mediator complex subunit 17)
- TIPARP (TCDD inducible poly(ADP-ribose) polymerase)
- ARL4A (ARF like GTPase 4A)
- NFIL3 (nuclear factor, interleukin 3 regulated)
- RHOB (ras homolog family member B)
- KLF6 (KLF transcription factor 6)

Gene set: LJP006 MDAMB231 3H-alvocidib-0.37
